CPC006 A673 6H-narciclasine-10.0
Homo sapiens, Enrichr library LINCS L1000 Chem Pert

Set type: genes differentially expressed after treatment with a drug or compound
Resource: https://clue.io/

Up-regulated or higher (139):
ABCA5, ACO2, ACTN1, ALDOC, AMDHD2, ANK1, ANKRD10, ANXA4, AP1M2, AQP1, ARHGAP28, ARHGDIA, ARID4B, ASCL3, ATG9A, ATP6V0C, ATXN7L1, AURKA, BAIAP2, BAMBI, BAP1, BTN2A1, C1orf116, CA14, CACNG5,
CALB2, CALU, CAPN10, CBLB, CCHCR1, CCL25, CCNA2, CCND2, CD3G, CD4, CD44, CDC40, CENPF, CEP76, CETN1, CHD8, CKB, CMAS, COL1A2, COQ8A, CREB3L1, CTRL, CYLD, CYP26B1, DCTD,
DGCR11, DSN1, DSP, DTNA, DUSP7, DYRK1B, DYRK2, ECH1, EFCAB11, EI24, ELK4, EPAS1, F7, FAM174C, FBXL12, FGA, FOXF1, FZD2, GARRE1, GART, GCFC2, GLRX, GOLGA2, GPC4, GPRASP3,
GRHPR, GTF2E2, GUCA1B, H2BC4, H4C11, HACD3, HADH, HAVCR1, HDC, HEMK1, HFE, HNF4G, HOMER2, IFNA2, IGF1R, INKA2, ITPR1, JPT2, KBTBD2, KCNK1, KNG1, KRT38, L1CAM, LIMCH1, LINC00597,
LMO4, LOC440434, LRPAP1, LSM14A, NFIB, NPM1, NR3C1, ODR4, OXSR1, P4HA2, PAGR1, PKP3, PLCB3, PPP1CC, PPP2R5B, PPP2R5D, PRAF2, PSMA7, PWP1, RAD50, RASA1, REG1CP, SASH3, SMNDC1, SMYD3,
SORBS3, SOX2, SPACA9, SPICE1, STK39, TACR1, TAF1A, TJAP1, TLCD3A, TMEM97, UBQLN2, UTP14A, WASHC3, XPNPEP1

Down-regulated or lower (107):
AAK1, ACAA1, ACKR1, ADCK2, ANKRD12, ANXA2P3, AP3S2, APMAP, ARL4C, ATRN, BSPRY, C2orf72, CASC3, CASK, CASP3, CBFA2T2, CCL5, CCNK, CDC14A, CDC14B, CDK13, CENPC, CHD7, CHRNG, CLIC3,
COPB2, COPS7B, COPS8, CRISP3, CRK, CRY2, CTSB, CYP2W1, DAPK1, DHRS2, DICER1, DKFZP434A062, DOCK6, DUSP4, EHMT1, ELMO2, EML3, ENPP1, EPS8L2, FAM174B, FFAR2, FPGT, FYN, GABPB1, GNAL,
GNS, GRID2, H2BC8, HBQ1, HEY1, HFE, HLA-DRA, HSPH1, HUNK, HUS1, ID4, IGF2R, IGFBP1, IGFBP2, ITGB3, KIF14, MELK, MLLT11, MMP1, NFE2L2, NR2F6, NREP, NTRK2, NUDT21, PAICS,
PCLAF, PDIA6, PFKL, PLPP1, PMPCA, PNLIPRP2, PRB1, PRDX6, PRKCD, PTGER4, PTK2, PTPN21, PTPRC, PUM2, RARB, RFX5, RPL39L, SCAND1, SESN1, SHLD2, SIKE1, SINHCAF, ST3GAL6, STX1A, STX4,
TALDO1, TANC2, TM2D3, TMEM230, ZNF586, ZSCAN18, ZSCAN2
